# TBC1D1

Organism: Homo sapiens
Source: CM4AI KOLF21J CRISPRi Gene Perturbation Atlas, Harmonizome

Up-regulated genes (218):
AQP4, TNFRSF19, CASQ2, PRSS41, GCNT3, SHE, LYVE1, KLRK1, VWA3A, PPEF2, GLYAT, SPATA22, GOLGA6B, JMJD1C, GPR26, RBBP8NL, ITIH4, ADGRG1, TMEM179, ETV7, TDRD10, COX7B, CHRNA6, ERICH3, MRPL13,
TRIM50, MEIS2, GPRC6A, GPR160, ATP6V1E1, ACY1, EPHB3, RLBP1, SP5, SLC22A25, IER5L, SERPIND1, MORC1, CDC37, CLDN18, EXTL1, TGFBI, LMCD1, MBOAT4, FGF7, CHRNA10, P3H4, C2orf78, GMFG, STEAP4,
MYH7B, ENDOU, CFAP97D2, HMGCLL1, GYS2, NPFFR1, CER1, POM121L2, ENPP6, KCNAB3, BPIFC, PABPC1L2A, SPAG6, CXCL1, CSNK2A3, HRG, GOLGA8H, GATA3, IGLL1, CLEC6A, DEMA1, MDFIC2, SH3TC1, BMP2, PPP1R14B,
NDUFS5, DNAJC11, KLK6, LRRN4, IRGM, TCAP, RPE65, GPRC5D, CTDSP2, NOBOX, FAM229A, RAP1A, POTEJ, SUN3, BCL2L15, MRC1, LURAP1L, SPCS1, GABRB2, IFT70B, IZUMO1, VTCN1, DYNC2I2, INSL6, DHRS13,
DSC1, LRRK2, MPL, RAB11B, MAS1, RAB27B, WDR93, POTEI, ALPK2, MTMR11, GGA1, TNFSF9, FGF20, TAS2R46, TMIE, MAGEA4, CDHR2, CTSE, CCNA1, SAXO5, WEE2, DNAJC5G, CHIT1, TDRKH, PARVG,
PATE4, PCDHB9, S100Z, DTX3, FCGR2A, TEAD4, RASGRP3, RNF227, SCT, BLNK, ECE2, NUP210, DUSP10, PHACTR3, EMSY, TSSK1B, SPDYC, STPG2, PTX3, ITGB3, GPRC5A, PARP10, EPC1, ATP13A5, COTL1,
CLCN3, CHRDL2, CD177, WDFY4, INHBE, P2RX1, SH2D6, KIF2A, ASIC2, TNS2, ASAH2, TMEM190, ZNF98, SLC25A45, SPART, FOXE3, NUPR1, CLDN2, PWWP3A, B3GNT8, GABRR1, GPSM1, PCDHGA2, RAB8A, PLOD2,
AMACR, S100B, DMBT1, VMO1, RPL3, ACSM4, NR2F1, ILDR2, FARP1, PRDM13, B3GNT3, OR2L2, BCL9L, GJA5, LAMP1, FARSB, CXCL16, ATP5MJ, CRLF2, PHOX2A, GLRX3, H3-7, WFDC9, INHBC, PAX7,
CGGBP1, ARHGAP36, SPHKAP, ATAD2B, SLC35G5, LTB, PDE6A, IGIP, IL6, OPRL1, TMPPE, PRRT4, FPR1, RFC2, KLHL6, SMIM5, JAML, KLHDC1
